Set: CPC016 MCF7 6H-trichostatin a-10.0
Species: Homo sapiens
Database: Enrichr library LINCS L1000 Chem Pert
Set type: genes differentially expressed after treatment with a drug or compound
Resource: https://clue.io/

Up-regulated or higher (126):
NCR3, BEST2, CACNA1D, GRK6, C1QB, CA5BP1, EPS8L1, DSG2, CCL19, ALDH7A1, NFIB, OGFRL1, CXCL3, GZMK, CCKBR, ETV2, CHRNA2, MTMR7, CTNNA1, FSHB, AHCYL2, NEU2, COL1A1, ABR, STUM,
PTMA, ANGPTL2, PAGR1, CCND2, CRISP1, KIF18A, COL18A1, HAVCR1, DTNA, AKR1C2, AURKA, APOE, DDR1, DCLK1, LAMP2, RAB3GAP2, ZNF83, CELSR3, NR0B1, LONP2, MEIS3P1, ANKRD34C, DST, BFSP2, ALAS1,
PLS1, CCDC144A, ABCF2, LOC145678, GSTM1, APBB2, NR0B2, MIA2, AP1S1, HSPH1, CCNA2, NOTCH1, PID1, CD8B, DBH, PRPF18, PPP6R1, MAP2K2, IGHD, COPS7B, CRH, CA14, ZNF821, HAB1, H2AX,
HTR5A, GHR, ARHGEF18, NBR1, CLU, DKFZP434A062, ATP6V0A1, C10orf95, ABCC3, TFDP2, CHIT1, IGHM, CPNE6, CA12, BMAL1, ALG12, MXI1, CDKN2A, PROS1, LMX1B, ACTL7A, DICER1, PLPBP, IL22RA1, CEP68,
C1QA, ITGB4, ITIH3, PTPRC, WWC2, GADD45A, MELK, SLC17A7, DR1, FCGR2C, COPS8, CD3E, HERC6, BAX, RASA1, DLGAP1, ZNF862, VWA7, MAP3K4, ARHGAP28, ADAM23, ENSA, CLEC4A, AKR1C3, CCNA1,
PPIG

Down-regulated or lower (116):
- AASDHPPT (aminoadipate-semialdehyde dehydrogenase-phosphopantetheinyl transferase)
- ABLIM1 (actin binding LIM protein 1)
- ACO2 (aconitase 2)
- ACTR5 (actin related protein 5)
- ADCY2 (adenylate cyclase 2)
- ADD3 (adducin 3)
- AFF1 (ALF transcription elongation factor 1)
- AGK (acylglycerol kinase)
- ALDOC (aldolase, fructose-bisphosphate C)
- AMELY (amelogenin Y-linked)
- APC2 (APC regulator of Wnt signaling pathway 2)
- ARAP2 (ArfGAP with RhoGAP domain, ankyrin repeat and PH domain 2)
- ARHGAP35 (Rho GTPase activating protein 35)
- ARHGEF17 (Rho guanine nucleotide exchange factor 17)
- ARID4B (AT-rich interaction domain 4B)
- ARIH2 (ariadne RBR E3 ubiquitin protein ligase 2)
- ASGR1 (asialoglycoprotein receptor 1)
- ASMT (acetylserotonin O-methyltransferase)
- ATP2A3 (ATPase sarcoplasmic/endoplasmic reticulum Ca2+ transporting 3)
- ATP2C1 (ATPase secretory pathway Ca2+ transporting 1)
- ATP6V0E1 (ATPase H+ transporting V0 subunit e1)
- ATP9A (ATPase phospholipid transporting 9A)
- B3GNT1
- BAZ2A (bromodomain adjacent to zinc finger domain 2A)
- BCLAF1 (BCL2 associated transcription factor 1)
- BMS1 (BMS1 ribosome biogenesis factor)
- CADM4 (cell adhesion molecule 4)
- CALM1 (calmodulin 1)
- CALML3 (calmodulin like 3)
- CASP1 (caspase 1)
- CASP10 (caspase 10)
- CASP3 (caspase 3)
- CCHCR1 (coiled-coil alpha-helical rod protein 1)
- CCNT2 (cyclin T2)
- CD207 (CD207 molecule)
- CD3G (CD3 gamma subunit of T-cell receptor complex)
- CD4 (CD4 molecule)
- CGA (glycoprotein hormones, alpha polypeptide)
- CHD3 (chromodomain helicase DNA binding protein 3)
- COA1 (cytochrome c oxidase assembly factor 1)
- COL19A1 (collagen type XIX alpha 1 chain)
- COPB2 (coat protein complex I subunit beta 2)
- CROCC (ciliary rootlet coiled-coil, rootletin)
- CSPG5 (chondroitin sulfate proteoglycan 5)
- CYP2A7P1 (cytochrome P450 family 2 subfamily A member 7 pseudogene 1)
- DAXX (death domain associated protein)
- DBP (D-box binding PAR bZIP transcription factor)
- DDT (D-dopachrome tautomerase)
- DKK3 (dickkopf Wnt signaling pathway inhibitor 3)
- DMAC2L (distal membrane arm assembly component 2 like)
- DMP1 (dentin matrix acidic phosphoprotein 1)
- DNAJC4 (DnaJ heat shock protein family (Hsp40) member C4)
- DOK2 (docking protein 2)
- DSP (desmoplakin)
- EIF4A1 (eukaryotic translation initiation factor 4A1)
- ELF5 (E74 like ETS transcription factor 5)
- ELK4 (ETS transcription factor ELK4)
- ERG28 (ergosterol biosynthesis 28 homolog)
- ESRRG (estrogen related receptor gamma)
- FAM13A (family with sequence similarity 13 member A)
- FAM171A1 (family with sequence similarity 171 member A1)
- FBXO11 (F-box protein 11)
- FGFR2 (fibroblast growth factor receptor 2)
- FHL2 (four and a half LIM domains 2)
- FKBP4 (FKBP prolyl isomerase 4)
- FRMPD4 (FERM and PDZ domain containing 4)
- GINS1 (GINS complex subunit 1)
- GNPDA1 (glucosamine-6-phosphate deaminase 1)
- GPR161 (G protein-coupled receptor 161)
- HADHA (hydroxyacyl-CoA dehydrogenase trifunctional multienzyme complex subunit alpha)
- HFE (homeostatic iron regulator)
- HLA-DMA (major histocompatibility complex, class II, DM alpha)
- HLA-DRA (major histocompatibility complex, class II, DR alpha)
- HMG20B (high mobility group 20B)
- HMMR (hyaluronan mediated motility receptor)
- HNRNPDL (heterogeneous nuclear ribonucleoprotein D like)
- IFNA2 (interferon alpha 2)
- JMJD6 (jumonji domain containing 6, arginine demethylase and lysine hydroxylase)
- KBTBD2 (kelch repeat and BTB domain containing 2)
- KCND3 (potassium voltage-gated channel subfamily D member 3)
- LINC01565 (long independently transcribed non-coding RNA 1565)
- LPGAT1 (lysophosphatidylglycerol acyltransferase 1)
- METRN (meteorin, glial cell differentiation regulator)
- METTL4 (methyltransferase 4, N6-adenosine)
- MNAT1 (MNAT1 component of CDK activating kinase)
- MOG (myelin oligodendrocyte glycoprotein)
- NALF2 (NALCN channel auxiliary factor 2)
- NOC2L (NOC2 like nucleolar associated transcriptional repressor)
- NOSIP (nitric oxide synthase interacting protein)
- NPRL3 (NPR3 like, GATOR1 complex subunit)
- NUP93 (nucleoporin 93)
- NUSAP1 (nucleolar and spindle associated protein 1)
- OR10J1 (olfactory receptor family 10 subfamily J member 1)
- OXA1L (OXA1L mitochondrial inner membrane insertase)
- P2RY13 (purinergic receptor P2Y13)
- PCM1 (pericentriolar material 1)
- PDE4DIP (phosphodiesterase 4D interacting protein)
- PRDX6 (peroxiredoxin 6)
- PRR15L (proline rich 15 like)
- RAB3GAP1 (RAB3 GTPase activating protein catalytic subunit 1)
- RFX5 (regulatory factor X5)
- RPAP1 (RNA polymerase II associated protein 1)
- SMNDC1 (survival motor neuron domain containing 1)
- STAT5B (signal transducer and activator of transcription 5B)
- TCERG1 (transcription elongation regulator 1)
- TMCO1 (transmembrane and coiled-coil domains 1)
- TRAPPC6A (trafficking protein particle complex subunit 6A)
- TSR3 (TSR3 ribosome maturation factor)
- TUBB6 (tubulin beta 6 class V)
- URI1 (URI1 prefoldin like chaperone)
- USP14 (ubiquitin specific peptidase 14)
- ZC2HC1C (zinc finger C2HC-type containing 1C)
- ZNF839 (zinc finger protein 839)
- ZNHIT1 (zinc finger HIT-type containing 1)
- ZRSR2 (zinc finger CCCH-type, RNA binding motif and serine/arginine rich 2)
- ZSCAN12 (zinc finger and SCAN domain containing 12)
